LJP007 PC3 24H-vandetanib-3.33
Homo sapiens, Enrichr library LINCS L1000 Chem Pert

Set type: genes differentially expressed after treatment with a drug or compound
Resource: https://clue.io/

Up-regulated or higher (32):
AGR2, BEX1, BHLHE41, BMP2, BZW2, CADM1, CEACAM6, CHI3L1, CXCL10, DYNLT3, ECM1, FABP7, FASN, GEM, HERC6, HOPX, LMO4, LYZ, MPZL2, P4HTM, PI3, PROM1, RGS1, RGS4, SPINK5,
SPRR3, SPRY1, TCFL5, TNS3, TSPAN13, TSPAN3, XIST

Down-regulated or lower (25):
ADGRG2 BPHL CCND1 CCNE2 COTL1 CPS1 CRISPLD2 CSGALNACT1 ENPP2 ETS1 GNS GPRC5B IFITM2 IFITM3 IGFBP3 KIF14 KIF20A MICB PDLIM1 S100A2 SLC39A8 TMEM176A TMEM176B TUBB2A WASHC4
